Organism: Homo sapiens
Source: Harmonizome dataset CM4AI KOLF21J CRISPRi Gene Perturbation Atlas
Set type: gene perturbation
Association: gene-gene perturbation associations by differential expression of gene A following perturbation of gene B
Measurement: gene expression by RNA-seq

Increased expression (212):
CLDN2, GPR52, FAM24A, KLRK1, CABP4, PDIA2, SOX18, OR10A2, TKTL1, CARD16, SLC6A2, OR11H4, OR2A1, FOXL1, XPNPEP2, TMPRSS11B, LAPTM5, SLC6A18, SELPLG, MYO7A, DAPP1, MBD3L3, F2, SPDYE11, SPINK14,
MUC22, LBX2, ATOH8, TAS2R19, TPPP, NLRP10, SFTPB, BIRC3, ARHGAP36, FETUB, SIGLEC5, ASB12, GRIA2, ASPA, MYOM3, ANKRD34A, EPHB3, TEX101, CATSPERT, ROPN1L, TYROBP, DUSP9, OTOR, FRG2C, TAF9B,
RSPH4A, HSPA2, YIPF7, LHFPL7, SMIM43, DRC5, SPATA31H1, CIMIP4, ETDC, PRR20G, FAM240A, H4C15, H3-7, WNT16, OR52E5, CCR3, PIWIL3, SLC12A3, C1QTNF1, TFEC, LRIT3, CATSPER3, CD79A, S100G, MS4A13,
GTSF1, KL, CCDC42, DLK1, ABCB11, GDF9, GPR83, TIMD4, ADIG, IL31RA, RGR, EHF, ADORA3, HHATL, CALHM3, F2RL2, C2CD4D, C2CD4B, COX7B2, CLDN34, ZNF541, PHLDA1, TBCC, NIPAL4, TBC1D26,
MAPK11, KRT17, ENDOU, ITGBL1, KCNK4, VWA3B, VWA7, PHGR1, ITGA8, SERPINB2, WNT10B, DKK1, PLA2G5, SRD5A2, CFB, ORM2, DCT, CTRB1, DNTT, LRRC15, ACSM1, AGAP2, OTOP2, OTOP1, NOBOX,
NCR3, BCL2A1, PAGE2B, HEPACAM, LRRC74A, CD34, LAMP3, PIK3R6, GALNT5, CHRDL2, IFITM10, MSLN, PSMA8, MLC1, VTCN1, ANXA2R, SLC7A4, SLITRK1, CD22, MEIG1, AMZ1, TMEM31, C2orf78, ZNF436, RAPH1,
ANKRD26, LYN, CCKBR, PCDHB15, KLHL24, MYLK, TMEM276, HNRNPH2, DDX31, RYBP, SLC35F2, USP10, AGAP1, RPP14, RHOXF1, PNMA8C, SUPT3H, ZFP91, ALPG, SEC11A, SLC25A12, SLIT3, NXN, ADIPOR1, ZNF488,
NF2, BDKRB1, MANSC4, PRTG, SPATA13, APLP2, SYN3, APLF, KIF20A, EFHC1, SHF, B3GAT1, H4C14, ASCL3, LSMEM1, ANKRD11, FBXO6, FRMD5, DOCK3, ZNF207, RBP2, YEATS4, TLL2, LCLAT1, DBN1,
USP25, IRF4, PHTF1, RDH12, TTLL5, PLPPR3, MTCP1, ETFBKMT, CDC16, PRPSAP1, CANX, TKFC

Decreased expression (103):
ANXA13, SDSL, HNF1B, MSC, TMEM176B, LCN12, FAM90A1, PTGDR, CCDC60, CYP27B1, SSTR5, NUDT19, ZNF575, NHLRC4, COA5, GJD2, NR4A2, NCS1, SHCBP1L, MBLAC1, MYEOV, LIPT2-AS1, MEP1B, GJA4, TNFRSF13C,
LMOD3, PLAC8, SPOCK2, ATAD2, CYS1, TTC9B, ZBTB12, DGKG, TTPA, PADI3, H2BC18, PCM1, RPP25L, ZNF324, RPL7, EEIG1, TMEM106B, ZNF518B, XAB2, SAXO2, VMAC, OGG1, CHMP5, INO80B, IFT20,
HNRNPA1L2, PDCD4, AK2, PDIA4, RPS12, GCNT1, RPS14, CLDN5, APLP1, FBXO42, ZDHHC5, XKRX, GSTZ1, FSTL1, CD200R1L, IRS4, DRAP1, PADI2, VMP1, C1orf52, TMEM238, TGFB3, CLCC1, IMPA2, KLHL21,
PSMC6, ABI3, NUDT18, RPS3, ALX4, INSYN1, PSMB10, SPX, GNRH1, NPIPA7, DDI2, CA9, PHETA1, JPH2, CCDC107, PCOLCE, MUC20, C1orf116, DRAM1, PPP1R21, SPAG4, CKAP5, CNKSR3, C8orf76, METTL5,
GUCD1, FBXL15, DHX29

Gene set: MARVELD3
MARVEL domain containing 3.  (NCBI Entrez Gene Database, 91862)
